Set: A549_Azacitidine_100nM_24h
Species: Homo sapiens
Database: Harmonizome dataset Sci-Plex Drug Perturbation Signatures
Description: Azacitidine 100nM perturbation in A549 cell line at 24h timepoint (Sci-Plex)
Set type: drug perturbation
Association: gene-drug perturbation associations by differential expression of gene following drug perturbation
Measurement: gene expression by RNA-seq

Increased expression (500):
ALDH3A1, KRT81, AKR1B10, FTL, GAPDH, GPX2, MYO1E, EFNA5, AKR1C3, KRT18, PKM, RPLP1, FADS2, TMSB10, KRT8, ASPH, UGDH, PBX1, TM4SF1, HSP90AB1, TAGLN2, ACTN4, AGR2, PHGDH, MKI67,
PRKDC, RPL38, SLC3A2, LGR4, SPTBN1, CENPP, EPRS1, UBL4A, SETD2, RPL19, RSL1D1, ASPM, AKR1C2, CNTN1, VPS72, CKAP4, CTNNA1, SRP72, ATP2A2, EMP2, DSPP, FLNB, BTN3A3, AKR1C1, ACTR3,
RTN3, TUBB, ATP1B1, RFX7, PRKCA, SCD, MPRIP, ADGRG6, BSG, ANAPC16, BUD23, GATAD2B, PHACTR4, DNAJC5, TMEM245, RBM15, HACD3, PRDX1, MACF1, ANXA1, ARHGEF28, NIPBL, TLE1, KANK1, RPS6,
FAM168A, CMTM4, CHCHD2, P3H4, RPLP2, KIF5B, KTN1, HADHA, PCDHB16, NCAPD2, SCAMP3, UCHL1, AAK1, USP32, FUS, SREBF1, HSPA4, NMT1, FANCI, TNFRSF1A, PHB2, PTOV1, CD99L2, HSP90AA1, MGAT5,
RDH11, LRP1B, EIF5B, AKAP10, P4HB, LOC112694756, PDIA6, BARD1, NR6A1, CELF1, GPRC5A, AP2M1, PA2G4, SLC1A5, PPP3CA, IMMT, CNIH1, HUWE1, NPAS2, EMSY, PTRH2, SMG5, ASAP1, SLC7A11, RPS16,
WDPCP, GLG1, PNKP, RNGTT, TRMT112, ZMYND8, PTMA, BTBD7, KIAA0319L, CMIP, FANCL, SLC38A2, ABI2, RPL13A, GNPDA1, SEC11A, KATNBL1, RERE, FBL, RMI1, EIF3B, ATRAID, MPZL1, NEO1, EEIG1,
PNN, DENND5A, HNRNPUL1, RDH10, RPL37A, HELLS, CLCN3, PDIA5, NCAPG2, CRTAP, VCAN, TBCE, SMG1, RC3H2, MNAT1, TPM4, NCKAP1, ANKRD17, KPNB1, UGP2, CAPZB, S100A10, CANX, GALNT1, CPSF3,
CCDC142, TARS1, HNRNPU, EPB41L4A, BLMH, RBM6, GNAS, NETO2, PSMD1, COL5A2, IGFBP4, SERPINE1, MSH2, BORCS5, NHP2, CLTC, ITPRIPL2, ST3GAL1, SUMO2, SLC2A3, SERPINA2, S100A4, LARGE1, CPSF2, TGM2,
SSR3, THRAP3, LIMS1, COG4, SFTPA2, CTSB, GDE1, FOXRED2, MLPH, CTPS1, DFFA, DUSP16, SNF8, MYO5A, RPL29, FOXK1, TUFM, ATP13A3, NOL9, KRT7, ADCY9, MTA3, EMC10, PPP2R5E, YLPM1,
HM13, ECPAS, CRK, SUMF2, CDR2, GINM1, TSKU, LSM7, PPIA, MCM8, AHSA1, CERS6, FAU, RPL12, SUPT20H, XPO4, FGFR4, CALR, DIP2B, SDC1, UQCRC2, GGCX, KPNA2, COPA, PTGS2,
PACS1, LRP10, BLTP2, PTPN12, RAD51C, NRIP1, EPAS1, UXS1, STK32B, TMPO, FXR1, GNA12, PIK3R1, FBXL7, CHD4, CLASP2, RB1, SLC39A10, SH2D4A, SOS1, AKIRIN1, RSRC2, XBP1, CTTN, TSEN2,
NAXE, PLPP1, PSD3, TOP2A, RNF111, STT3B, WAPL, UBP1, ASCC1, SSR2, TMEM165, NECTIN2, CEACAM6, SET, MAML3, MTIF2, STAU2, EMC7, CTSL, RPS6KA3, SLIT3, AGO2, ZNF281, LIN52, HNRNPC,
SKAP2, CLPTM1L, FBXO16, PEPD, DBI, THADA, SF3B3, NUDC, KIF20B, ZNF207, DDOST, ADAM9, ZCCHC8, LRPPRC, WDR73, ZC3H3, RSRC1, DCAF1, EIF3K, CYB561A3, NUCKS1, PI4KA, BRCA1, NACC2, COMMD4,
TM2D1, APLP2, XRCC6, MGST1, MINK1, SGPP1, CUL2, MAML2, EPC1, PAWR, SLC25A29, DGCR8, DHCR7, KPNA6, FAT1, SLC7A6, RNASE12, MAVS, CIAO2A, TMEM97, POLR2A, GCNT2, PHYKPL, ITM2B, LAMC1,
SYNRG, NOTCH3, SLC25A43, RBFOX2, FBXL17, KIF22, RALGAPB, PSMC4, FBXW7, CHKA, APTX, RPL39, POGZ, LAPTM4B, LANCL1, PLA2G4A, UGGT2, ENO1, KATNA1, SDF2, EFTUD2, ZFYVE9, ABCD3, DIXDC1, NAA15,
POTEF, ABR, ANKLE2, IDH3B, RPL36A, RARRES1, CLU, TMCC1, DDX5, PEBP1, HDAC2, SCAMP2, CLASP1, PHF12, CNDP2, DKC1, GNL3L, FARSB, PRR12, OGG1, CCNT1, MGST3, MBOAT7, VDAC1, HSPB1,
GSPT1, ZNF652, PKN2, MAGED1, RHOQ, ATAD5, DHX15, HSPA9, BAZ1A, NRSN2, AURKA, IGFBP3, IL13RA1, DEK, CNOT4, PTMS, PSMD12, EIF1, HDAC1, SSRP1, CBL, TFDP2, SLC35B1, HNRNPK, CELSR2,
ZC3H12C, GTF3C5, RAB33B, ORC6, TSPAN4, TFCP2, TXNL1, KLHL8, RPL18A, KIF18B, VMP1, INHBB, ERRFI1, AKAP13, DBF4, MAN2A1, LYST, SSR4, C19orf53, SRFBP1, ZC3H13, PSPH, HJURP, PHF14, SUPT3H,
CD59, TMED10, USP13, RAD18, NSA2, IFT81, CWC27, TCERG1, CDK13, LPCAT3, SCARA3, KYAT1, RAI14, RPL37, PRKCSH, CADPS2, PSMC5, SYMPK, WDR1, ATP5F1A, SURF4, USP15, ID3, ZCCHC10, NUMA1,
CLMN, ANAPC11, PACSIN2, TM4SF4, NLRC5, METTL2A, PUS7, ARL6IP5, PSMA1, CYBC1, CHD1, EIF2AK1, SF3B2, ANKRD12, NAT9, GIGYF2, ZNF532, EEPD1, RYK, RPS4X, BRD1, RBBP5, LY6E, ELOVL6, PLCH1

Decreased expression (500):
NFAT5, PDE4D, WWOX, FN1, PCDH9, TRIO, MUC5B, MUC5AC, PDE3A, MTUS1, AOPEP, MKLN1, TTC28, PTGR1, LPP, APP, BAIAP2L1, ABCC3, RAB10, CYP24A1, BCL2L1, CNKSR3, RAB1A, EHBP1, CACNA1D,
EXOC4, USP34, GOLGB1, GLIS3, BICC1, SHANK2, PARD3, PCED1B, ZBTB20, NF1, TNS3, ABCC1, DCAF6, SMYD3, GPCPD1, SIPA1L3, AUTS2, SLC35F3, GMDS, GABRB3, EML4, IMMP2L, NRCAM, PDLIM5, RORA,
TRPM7, CDC42BPA, CACNA2D1, LRP6, WWTR1, ALDH1A1, SLC22A3, PDE10A, AKT3, MED13L, CD44, CEP350, BMPR1B, CLIP1, CSGALNACT1, ITSN2, GPATCH8, TNRC6B, PDE8A, EPS8, RICTOR, TP63, EVA1C, SCN9A, ANXA2,
CLSTN1, UBE2E2, SLC39A11, ELL2, TEAD1, NUP98, METTL16, LLGL2, LAMB1, TCF12, SUMF1, TNRC6A, TXNRD1, STX8, PDIA4, ARHGAP5, HNRNPD, NPEPPS, PLCB1, MTDH, SETBP1, MYO1B, TUBD1, APBB2, RNF19A,
DENND4C, VPS54, MEGF9, AGAP1, SMIM44, EZR, PLEKHA5, JARID2, FAF1, HDLBP, AP1S3, HIP1, NCOA2, NCOA3, DNAAF9, CPLX2, SVIL, B4GALT5, DSCAM, DMXL2, NUCB1, YWHAQ, GPHN, RIN2, PATJ,
LARP4, NRP1, FBXL20, RHPN2, ERMP1, ITCH, PDCD11, DSTN, UBASH3B, BABAM2, SRSF4, TANC2, ACSL3, TMTC2, MED13, TALDO1, NBEA, RBM39, PHLPP1, BIRC6, DOCK5, CBFA2T2, ZCCHC7, APPBP2, TMOD3,
GCC2, CKAP5, ANKFY1, RHOBTB1, FAF2, MBNL1, FBXW11, TPX2, CSDE1, NAMPT, BMERB1, BCAS1, RMND5A, SLC38A1, XRN1, EXOC6, TM9SF4, CENPF, PUM2, RPAP2, NFX1, RILPL1, PCBP2, COA1, PDE7A,
SIL1, PRKCE, ARID2, LRMDA, PCNX2, FAM107B, MAPKAP1, RRBP1, GDNF, SPIDR, CDC27, PLEKHA6, ST3GAL5, CPT1A, GALM, ARHGAP26, STYXL1, OPHN1, PPP1R13B, NUMB, CPNE8, LTBP1, VCL, TFPI, FKBP5,
FBXO21, PPP6R2, MEGF8, VPS13D, RPL17-C18orf32, MAP1B, DENND1A, USP3, SSH2, RNASE1, FANCC, AGFG1, U2SURP, AKAP12, LETMD1, FARP1, DENND1B, ATRN, NRDC, FGD6, RASAL2, KIAA0232, FMNL2, NSUN6, FHIT,
TRERF1, DIAPH3, RAB3GAP2, MORF4L1, TSG101, WNK1, WRN, STAT3, DIAPH2, TAX1BP1, PARD3B, CTNNB1, SMC3, SMG6, USP6NL, TBCK, RSL24D1, HLCS, FBXO28, ABCC4, BCAS3, PLD5, ERC1, SNX9, NFIB,
MLLT3, SEMA3C, ALDH2, POM121C, GCNT3, RRP36, RFX2, AFF4, DOCK1, PTK2, DYNC1LI2, TMC5, ATG10, CD55, HSPD1, PROC, POC1B, LMNA, RPLP0, KLF13, KDM4C, PDGFD, NCOA7, FBXO17, FER,
RAPH1, ZFAND6, CLDN2, SYT17, TSC22D1, AFF1, DYM, TOM1L1, TBC1D5, MDM2, TRAPPC9, CNOT10, MFSD11, PCNX4, PPA2, AGPAT3, HDAC8, SECISBP2, KIF13A, LMTK2, PDE1C, MACROD2, RHOBTB3, CRYBG3, ATXN1,
USP53, GALNT10, ERBIN, HERC2, YIPF4, PDS5A, ADAR, FOXP1, FOSL1, PRTG, ACTN1, RAP1GAP2, DNAH14, LURAP1L, FNDC3A, LIN9, RBM3, ATXN3, SND1, ADAM10, MAP2K4, RGS17, FBXL18, SLTM, NCOR1,
USP9X, STAG2, SRSF11, UBE2G1, CDKAL1, ENOSF1, SEC24B, ALDH3A2, SLC35F5, ATP9A, PPP2R5A, PRG2, PITPNA, ARB2A, SHTN1, RNF168, MZT2A, ACAP2, EXOC7, NR1D2, PBRM1, GOLGA4, PIK3C2B, FNBP4, USP25,
PTPRJ, UBTF, FBXW8, RCOR3, LPAR1, REV3L, PDXK, FRMD3, BBX, RAD51B, ARFGEF1, ODR4, PLEKHB2, TAF2, FNDC3B, CALU, IFNAR2, CHD6, UBE2E1, POM121, AGO3, ATP7A, SPSB1, BTBD10, NBAS,
ARHGAP24, LARP1B, FASN, SOCS5, ELMO1, GRIN2D, KDELR1, SNX13, SLC35E1, MLEC, BRD4, TUG1, PPM1H, DHDDS, NUAK1, ZNF33A, RPL7A, NR2F2, NDUFS4, HECW1, SLC25A12, NEBL, DPEP2, NAP1L4, RIPK1,
PKN1, ZKSCAN1, AREG, NT5C3A, UBE2D2, FBLIM1, TFPI2, DCDC1, TMEM164, SMARCAD1, SBNO1, RBM26, RBMS2, MACO1, PPIG, PCCA, TUT4, ABL1, CORO1C, PPARG, SGCD, RBM23, HDGF, FAM234A, FKBP10,
ARL15, ZSWIM5, EXOC6B, HOMER2, LNPEP, TNFSF15, HNRNPM, ORC5, BRIP1, TRIM5, PPFIBP1, CSNK1A1, PCBD2, ARFGEF3, SEZ6L2, UBQLN1, ELK4, AK1, METTL2B, KAT6A, ANKS1A, MRTFA, KRCC1, TP53, ECE1,
PDZD8, LDLRAD4, ZSWIM6, SGCE, SPAG9, VWA8, KLHDC10, SYNE2, SREBF2, DDX56, ALMS1, TTLL10, RNF130, WDR33, IARS1, IGF1R, DTD1, RAB2A, ARF1, RPS7, ARMC9, EHMT1, PPFIA1, GOSR1, ARHGAP12,
NUP88, ATG13, STIL, PSMD13, AP1M2, SKIC3, SPRED1, DMXL1, TPD52L1, SLC4A2, ITGB5, MGLL, ABCF1, ELF2, SLC25A37, ETF1, MACROH2A1, CRADD, RAB7A, IST1, RBPMS, CNKSR2, ANXA11, KIF21A, WWC2
